Gene list: LYN knockdown 96h HEPG2
Species: Homo sapiens
Database: Enrichr library L1000 Kinase and GPCR Perturbations
Set type: genes differentially expressed after knockdown, knockout, mutation or overexpression of the named gene
Resource: https://clue.io/

Up-regulated or higher (300):
ABCD4, ABHD8, ACOXL, ADGRD2, ADGRG3, AFDN, AGAP2, AKAP10, AKAP13, ALPI, AP4E1, APAF1, APOBEC3G, ARHGAP28, ARSD, ASB8, ASMTL-AS1, ATP2B3, ATXN3, AVPR1A, BARX1, BCAP29, BCL2L11, BICRA, BMPR2,
BPHL, BRWD1, BSN, BTN2A2, C2CD2, CACNB2, CALD1, CASS4, CBFA2T2, CBLIF, CC2D1A, CCDC134, CCDC186, CCDC85B, CCL2, CD6, CDC14A, CDH9, CDK13, CENPC, CEP290, CFAP410, CGGBP1, CHRNA4, CHRNE,
CIRSR, CLASP1, CNGB1, CNOT2, CNOT4, COQ8B, CPEB3, CROCC, CROT, CRYBB2P1, CXCR6, CYP7B1, CYTH2, DCAF13, DDR1-DT, DEF6, DKFZP547G183, DLGAP4, DNASE1, DOCK6, DOP1A, DTX3, DYRK1A, DYRK1B, EED,
EFNA2, ELF2, ELL, ELOA2, EPM2A, ETAA1, ETV2, ETV7, FAM20B, FEM1B, FGF12, FKBP8, FLJ13224, FN3K, FOXB1, FRS2, FSCN2, GFRA2, GIPR, GKN1, GNAT1, GNB5, GNRH1, GOLGA8G, GPC1,
GPR135, GPR157, GPR4, GPR68, GVINP1, H1-1, H2AC15, H2AC18, H2BC11, H3C8, H4C7, HCG4, HCG9, HCN2, HCRTR1, HIC1, HLCS, HOXA6, HOXB8, HS6ST1, IGH, IGSF9B, IL23A, KCNG1, KCNH1,
KCNJ5, KLF12, KLHL4, KMT2A, KNOP1, LIMD2, LIPF, LMBR1L, LOC100287483, LOC100507164, LOC100508797, LOC202181, LOC729799, LTB4R2, LZTR1, LZTS1, MAGIX, MAP2K7, MAP3K3, MAPK8IP3, MARCHF5, MATK, MAU2, MCM3AP, MIR622,
MLLT1, MLNR, MON2, MRE11, MSL3, MTMR7, MTRF1, MYL6, MYO1F, MYRF, N4BP2L1, NCAPH2, NEUROG2, NKX2-5, NOP14-AS1, NR2C1, NR2C2, NTN3, NUP50, OPRD1, OR3A2, OTUD7B, OVOL2, OXT, PAK1,
PAPOLB, PCDHA10, PCDHGA11, PCYT1B, PDE1B, PDGFB, PDIA2, PDLIM7, PDX1, PFKL, PHF20L1, PHF3, PKD1, PKD2L2, PLA2R1, PLAAT2, POLM, POU3F1, POU6F2, PPARD, PPP2R2D, PPP4R3A, PRDM10, PRKAB2, PRKCG,
PRRG2, PTGER1, PTMS, PTPRF, PWP2, PYY, RAB30, RAB3GAP2, RARB, RASGRP2, RAVER2, RBM26, RBM5, RCAN3, REPS1, RFX1, RPS12, RXRB, RYR3, S1PR2, SBF1, SCAND2P, SCNN1D, SENP6, SGSM2,
SH3PXD2A, SIK2, SIKE1, SKIL, SLC26A1, SLC7A4, SLC9A2, SMIM14, SNTB2, SOCS1, SOX18, SPIDR, STAM2, STK3, SUGP1, SUPT7L, TACR1, TAF1, TAOK2, TBC1D2B, TEF, TLX2, TMEM143, TNFRSF4, TNPO2,
TRA2A, TRAPPC10, TRBC2, TRIM17, TRIP11, TSPAN2, TSR3, TTC21B, TTC38, TTLL3, TTTY2, TULP1, TUT4, UBE2B, VENTX, VPS13B, VPS53, WBP4, XCL1, XCR1, XRCC1, ZER1, ZKSCAN4, ZNF10, ZNF205,
ZNF221, ZNF223, ZNF224, ZNF225, ZNF235, ZNF254, ZNF274, ZNF334, ZNF345, ZNF37BP, ZNF44, ZNF440, ZNF460, ZNF549, ZNF550, ZNF576, ZNF614, ZNF7, ZNF701, ZNF771, ZNF780B, ZNF79, ZPR1P1, ZW10, ZXDB

Down-regulated or lower (300):
NUFIP1, KRTAP1-3, OXA1L, KLHL35, KLK14, MVK, CST8, DIAPH3, SPAM1, GOSR2, BTNL2, EFCAB6, BFSP2, MRPL24, SLC9A5, RPL11, TNMD, SLC25A30, JPH2, PLAC4, CYLC2, TMSB10, TRGV5, PRO2012, LINC01711,
MED8, CNOT1, NUP188, CDH15, TBL1Y, PTTG3P, TAF6, ODAD2, ADGB, ARHGEF10L, KCNMB2, GTF2A2, OR1F2P, GSG1, SMYD5, LRTM1, TCL6, ZNF384, RECQL5, EIF2D, TWNK, CHST10, CHRNB3, NAV3, PACC1,
IQCK, PRAMEF11, PIGO, OR1D2, IGHG1, MTDH, GAS8-AS1, PIK3C3, OR1A1, FKBP4, TIMM8A, RFX3, RPL29, PTPRJ, FNDC8, POM121L2, RITA1, DPF3, CCDC82, WNT8B, BAIAP2L2, IFNA10, EMC1, POM121L9P, MYL4,
MRPS34, ARHGEF12, RPL22, PLCD1, TAS2R4, RPS15A, KIR3DX1, PRKACG, RTF2, MGAM, DRC4, ATP5MC2, OGG1, MIF, METTL13, LINC00474, ANKS1B, KDM4D, CTF1, COPZ1, TAS2R16, EPHB2, TEDAR, GSN-AS1, RPL34,
PVR, MYH7B, CCDC30, MKRN3, NAGLU, PKD2L1, TBX4, PFDN6, HFE, GRIA4, ZNF280A, RMND5B, SYPL1, TRIM10, APTX, ARSB, IFNA17, AMELY, CYLC1, PHLPP2, LIG3, EDAR, KANK1, FAM224A, LDHAL6B,
OPA1, CAMK2G, USP49, HRC, NPAP1, GUCY1B2, SYT2, CPLX2, KCNK7, SHCBP1L, ADORA1, GFPT1, PCDHA2, GPATCH4, ID2B, ATXN8OS, FGF23, FAM66D, TIMM17B, DUSP13B, MAPK4, CACNB1, KTN1, KRT37, EXOG,
SMIM2, ASIC4, OR12D2, RPL27, ZNF408, ANKRD7, SPATA31C2, HTR7, IFNA14, GRM7, HS1BP3, UBQLN3, OCLM, SIRT6, GABRA3, SLC39A9, CNGB3, GDF15, INSL6, RPS19, SNX27, HIF1AN, MTCH2, ATG10, ASMT,
LINC00574, CCDC7, DNAJC16, SHMT1, ANAPC13, TEX15, RRH, PBRM1, AARSD1, PLSCR2, ADAM20, FGF6, MT4, HTR1E, SCLY, TLCD3A, TNP1, RPL24, MIEF1, RPS27, ANXA7, SLC5A7, MS4A5, RPS14, SLC38A1,
LIF, NLE1, COL13A1, CFAP70, RPSA, SGCA, GRN, PVT1, LGALS3BP, DNAH2, TTC27, RPL39, RPL28, TEX261, CCIN, PLIN2, TAAR3P, H2AP, KRT38, FAM120A, FAM204A, IFNA6, EXTL1, RUVBL1, OAZ3,
ZCCHC4, RPL19, ZIC4, FOXE3, SF3B3, LOC79999, KRT84, OPRM1, SPRING1, KCNJ14, GNAT3, ZNF280B, KYAT1, OR52A1, SLC6A2, OSBPL10, WRNIP1, DOLPP1, LINC00837, IFNA21, SCIN, AFF2, MTOR, SRP54, ERI3,
SDHB, BNIP1, HS3ST3B1, LPCAT3, GRM8, NRDC, SIRPB1, CCHCR1, ADAM18, SLC68A1, ENOPH1, BTN1A1, RAB7A, CLEC4M, CTAGE1, OR2B2, WNT16, ULK4, POP1, IFNA7, RPN2, DHODH, LIMD1, AKAP4, GP6,
TRAV8-3, IFT122, SPTA1, ARHGAP1, COX10, ACRV1, TPRA1, OR7A17, CLOCK, KBTBD4, PIGN, SPACA1, MRPS16, UBOX5, RAE1, MTMR8, CR1, AARS1, MBL1P, MYF5, ADAM5, ADGRV1, OR7C2, LRRC37BP1, HUNK
